6hr butylated hydroxyanisole
Rattus norvegicus, Enrichr library TG GATES 2020

Set type: genes differentially expressed in rat or human cells and tissues after a compound
Resource: https://toxico.nibiohn.go.jp/english/

Genes (538):
Slc25a23, Ppp2r5e, Sptan1, Pprc1, Xpot, LOC102547700, Klf6, Slc38a2, Utp15, Nucleolin, Zfp655, Pkdcc, Raph1, Rangrf, Epb41, Tsr1, Ndc1, Zfas1, Sc5d, Kctd15, Myc, Nqo1, Timm9, Stk4, Eepd1,
Gtf3a, Entpd5, Alkbh1, Zfp593, Atp5if1, Wdr43, Emc6, Lrp5, Macir, Zfand2a, Nop56, Kif26b, Mybbp1a, Sash1, Nmnat3, Ciapin1, Afg3l2, Zfand5, Rbm47, Ap1s3, Otub2, Gnpnat1, Yars1, Mafk, Gtpbp4,
Hnrnpf, Thg1l, Tbcel, Zbtb20, Tnfaip8l1, Krt18, Abcc3, Mindy3, Setd7, Mcts2, Akr7a3, Cryl1, Eif1a, Mafb, Arhgef19, Nopchap1, Fam98a, Elapor1, Gjb2, Nop2, Tnfrsf1a, Paqr7, Wwc3, Tbc1d31, Psmd12,
Mab21l3, Nostrin, Anxa7, Psmg2, Otud6b, Idi1, Srfbp1, Slc17a3, Nop16, Cxcl12, Thoc5, Bzw2, E2f5, Heatr1, Slc25a37, L3mbtl2, Tcea3, Tsku, Mcf2l, Mbnl2, Taf4b, Abcc2, Scly, Cavin3, Lgals8,
Tmem41a, Abtb3, Zdhhc7, G3bp1, Tom1l2, Slc29a1, LOC100912041, Msmo1, Depdc7, Carhsp1, Ddx10, Ptprs, Trmt6, Pes1, Kctd5, Gsr, Akr1c1, Dhx30, Eef1e1, Mak16, Selenop, Gmfb, Gpatch4, Awat1, LOC102552343,
GM50478, Ptprf, Txnrd1, Scaf11, Hmox1, Asf1a, Mgam, Ftsj3, Mafg, Gck, GM20498, Synj2, Wdr46, Imp3, Them7, Crat, Cldn10, Tgfa, Akr1c3, EIF3J1, Znrd2, Rpf2, Extl1, Dus4l, Atp1b1,
Josd1, Gnl2, Zrsr2-ps1, Gucy1b2, Plcxd2, Otud4, Abcd3, Stbd1, Gmps, Spink1, Hykk, Utp25, G0s2, Noc2l, Atp6v0e2, Cyp26b1, Lin7a, Bcs1l, Akr1b15, Rrs1, Thnsl1, Eif2b3, Tnrc6a, Cebpz, Rrp12,
Trub1, Ubr4, Ddx31, Atosa, Slc48a1, Impdh2, Gskip, S1pr1, Aox1, Plin2, Lrtm2, R3hdm2, Fat1, Rassf1, Pgrmc2, Thop1, Pcsk6, Pgam5, Rcan1, Hbs1l, Gclc, Nip7, Pus3, Synpo, Tsc22d3,
Mpzl2, Inhbe, Hmgcr, Aimp2, Znhit6, Ptgfrn, Utp4, RT1-Da, Eif2s1, Pvr, Plpp3, Pcmtd1, Homer1, Acly, E2f2, Nampt, Nup153, Acad10, Prmt5, Lratd2, Polr3g, Timm8a1, Msra, Parp16, Meox2,
Nars1, Cyp4a8, Frg1, Lrp2, Gnat1, Phlda1, Rps24, Hsph1, Gemin4, Ypel5, Polr1a, LOC102555400, Chpf2, Tsen2, Ca2, Rapgef4, Ddx18, CGCT, Eef1akmt2, Mex3b, Lysmd2, Nim1k, Nob1, Enc1, Htatip2,
Alg12, Slc20a1, Rars1, Polr1e, Kti12, Ddx21, Gstm4, Zfp764l1, Psmd5, Gas5, Cgrrf1, Adpgk, Sowahb, Nifk, Mdm2, Tmem62, Slc5a3, Slc30a1, Ifrd2, Pisd, Kiaa0232, Mical2, Slc35e3, Sfxn5, Yars2,
LOC102546784, Exosc5, Mat2a, Mrpl47, Kpna4, Cyp2d4, Apex1, LOC102554026, Ruvbl2, Coq8a, Snap29, Bcar3, Lpin1, Klhdc8a, Mims1, Inhbc, Polr1b, Nsun2, Ttc27, Sfpq, Ephx1, Ppan, Polg2, Utp14a, Hlcs,
Cep76, Nrg1, Raf1, Slc39a6, Zfp703, H6pd, Me1, Stx2, Sesn1, Ipo4, Faap20, Aldoa, Tuba4a, Timcc, Utp20, Slc7a1, Bmf, Rpp38, Polr1g, Map2k6, Pno1, Dph5, Snx10, Dlc1, Hspb8,
Atad3a, Sfi1, Igf2bp3, Glyatl2, Bud23, Qtrt1, Hgh1, Nek6, Jun, RT1-Db1, Keap1, Trib3, Jcad, Adipor2, LOC102554695, Gsta3, Zfp385b, Cdc42ep4, Pparg, Coq10a, Ero1b, LOC102551991, Gpd1l, Trmt1, Thumpd3,
Zpr1, Slc25a15, Tfe3, Tmcc1, Sdad1, Tnfrsf12a, Nolc1, Trmt61a, Cd74, Ddb2, Pus1, Rrp7a, Ppif, Clock, Pak1ip1, Wdr75, Brix1, Gclm, Them4, Slc1a4, Aldh1a1, Ca5a, Hdgf, Galt, Slc6a9,
Hmgcs1, Fbxo30, Gart, Trip6, Arhgef37, Gstp1, Ipo5, Fubp1, Trit1, Kxd1, Nol8, Dnaaf9, Tomm5, Utp6, Akap5, Cyp17a1, Pelo, Lrig3, B3gnt2, Sqstm1, Klf12, Cpb1, Dimt1, Umps, Rrp8,
Gpt2, Ccdc86, Angptl4, Bop1, Ctps1, Smoc1, Tut1, Gch1, Plekhb1, Sigmar1, Mtap, Ptpn21, Slc22a8, Nle1, Cstf3, Prcd, Ube2o, Gar1, Mrps2, Maff, Prmt3, Nol9, Fbxl5, Gnl3, Avpr1a,
Ube2f, LOC100911534, Rcan2, Gpn2, Wdr12, Nufip1, Stk40, Ppp1r3b, Bcat2, Reps2, Lurap1l, Inhba, Acyp1, Slc45a3, Ei24, C5l1, Usp10, Cdk8, LOC501038, LOC102552369, Naa10, Taf1d, Tgm1, Rffl, Rrp15,
Cyp7a1, Tfap4, Hsd17b6, Igsf6, Prmt7, Bysl, Cyfip2, Tma16, Riox1, Gss, Nr1h4, Krr1, Trim37, Slc35b4, Wdr3, Gpat4, Nectin2, Mmgt2, Clic2, Mrps18b, Ltv1, Setd4, Phf6, Rcc2, Cpt1a,
Tm2d3, Spon2, Arpp19, Creg1, Ireb2, Ndufaf4, Slc19a2, Polr1f, Gtf2h1, Dcun1d2, Nop58, Chpt1, Pacsin2, Aco2, LOC100912167, Unkl, Ipo7, Arhgap6, Steap3, Nt5e, Dnajc2, Rnf6, Slc3a2, Slc16a6, Tdrd3,
Nqo2, Iars1, Rangap1, Mix23, Cks1b, Abcb1a, Ncdn, Tank, Mettl13, Pmepa1, Osgin1, Klhl21, Ppat, Ptpdc1, Sgf29, Tbce, Ptgr1, Tsc22d1, Zfp639, Ugdh, Slc1a3, Adamts7, Gabarapl1, Gpcpd1, Igfbp2,
Id4, Fabp5, Srxn1, Agtr1a, Zfp212, Dlgap1, Nsdhl, Elovl2, Slc4a7, Pld1, Ppm1k, Abcc4, Abcc9
